# CRCGN012_HEPG2_24H:E08

Organism: Homo sapiens
Source: Harmonizome dataset Carcinogenome Chemical Perturbation Carcinogenicity Signatures
Set type: small molecule perturbation
Association: gene-small molecule perturbation associations by differential expression of gene following small molecule perturbation
Measurement: gene expression by L1000 assay

kynurenic-acid 10.57 um perturbation at 24 h in HEPG2 (Carcinogenome)

Increased expression (20):
- RELB (RELB proto-oncogene, NF-kB subunit)
- NMU (neuromedin U)
- SQOR (sulfide quinone oxidoreductase)
- P4HTM (prolyl 4-hydroxylase, transmembrane)
- CARMIL1 (capping protein regulator and myosin 1 linker 1)
- CSK (C-terminal Src kinase)
- NUDT9 (nudix hydrolase 9)
- HERC6 (HECT and RLD domain containing E3 ubiquitin protein ligase family member 6)
- ST3GAL5 (ST3 beta-galactoside alpha-2,3-sialyltransferase 5)
- NR3C1 (nuclear receptor subfamily 3 group C member 1)
- GSTZ1 (glutathione S-transferase zeta 1)
- GNAI1 (G protein subunit alpha i1)
- IKBKE (inhibitor of nuclear factor kappa B kinase subunit epsilon)
- MAPKAPK5 (MAPK activated protein kinase 5)
- TIAM1 (TIAM Rac1 associated GEF 1)
- E2F2 (E2F transcription factor 2)
- CEBPD (CCAAT enhancer binding protein delta)
- RFNG (RFNG O-fucosylpeptide 3-beta-N-acetylglucosaminyltransferase)
- TPD52L2 (TPD52 like 2)
- ADH5 (alcohol dehydrogenase 5 (class III), chi polypeptide)

Decreased expression (13):
PCNA, NT5DC2, IARS2, VAT1, MAPK13, HMG20B, HMGCS1, MAP4K4, USP6NL, BIRC2, FASTKD5, CTNND1, GPR137B
